AC-42-SI74_10uM
Homo sapiens, Harmonizome dataset NIBR DRUG-seq U2OS MoA Box Gene Expression Profiles

Dose=10uM, 1H-1,2,3-benzotriazol-1-yl N,N-dimethylcarbamate, Triacylglycerol Lipase (Hormone-Sensitive Lipase) Inhibitors targeting LIPC, LIPE, LIPG, LIPF (Novartis, 3250344)

Link: https://pubchem.ncbi.nlm.nih.gov/compound/3250344
Set type: drug perturbation
Association: gene-drug perturbation associations by differential expression of gene following drug perturbation
Measurement: gene expression by RNA-seq

Increased expression (4):
- TIMM8B (translocase of inner mitochondrial membrane 8 homolog B)
- VAPA (VAMP associated protein A)
- RPL36A-HNRNPH2 (RPL36A-HNRNPH2 readthrough)
- BOLA2B (bolA family member 2B)
